LJP005 SKBR3 3H-CGP-60474-3.33
Homo sapiens, Enrichr library LINCS L1000 Chem Pert

Set type: genes differentially expressed after treatment with a drug or compound
Resource: https://clue.io/

Up-regulated or higher (69):
ASNS, MAOA, MEF2C, RRAGD, HLA-C, PRKCZ, IFT57, SERPINE2, APLP2, GOLM1, GMDS, ALDH5A1, PRKCB, BTN3A2, WFDC2, CHRDL1, SEL1L3, PRKACB, PLAGL1, RELN, IDO1, GALNT12, WWTR1, ISG15, UCHL1,
MAB21L2, MOXD1, SLC4A4, LOC100505650, EIF5A, GALNT11, NEBL, FOLR1, CYCS, STEAP1, FOSB, ZSCAN18, IGFBP2, SLC39A8, GLB1L2, HSD17B4, TSPAN13, HLA-G, UGP2, THBS4, ATP2B1, BCL11A, TNNC1, MXRA7, VIM,
SLC1A1, WIF1, CERS6, TUSC3, FAS, GPX3, PSMB9, KCNMA1, CUX1, PRAME, ITM2A, CILP, ADRB2, AK4, TPD52L1, GPC4, TFPI2, CDH6, FHL1

Down-regulated or lower (98):
- ADO (2-aminoethanethiol dioxygenase)
- AHR (aryl hydrocarbon receptor)
- AKAP1 (A-kinase anchoring protein 1)
- ASCL1 (achaete-scute family bHLH transcription factor 1)
- AURKA (aurora kinase A)
- BAMBI (BMP and activin membrane bound inhibitor)
- BASP1 (brain abundant membrane attached signal protein 1)
- BCL10 (BCL10 immune signaling adaptor)
- BLCAP (BLCAP apoptosis inducing factor)
- BTG1 (BTG anti-proliferation factor 1)
- BTG2 (BTG anti-proliferation factor 2)
- CCNF (cyclin F)
- CDC42EP4 (CDC42 effector protein 4)
- CDCA4 (cell division cycle associated 4)
- CDKN1B (cyclin dependent kinase inhibitor 1B)
- CEBPB (CCAAT enhancer binding protein beta)
- COL15A1 (collagen type XV alpha 1 chain)
- COL1A1 (collagen type I alpha 1 chain)
- DDIT4 (DNA damage inducible transcript 4)
- DEPP1 (DEPP autophagy regulator 1)
- DKK1 (dickkopf Wnt signaling pathway inhibitor 1)
- DNAJB1 (DnaJ heat shock protein family (Hsp40) member B1)
- DUSP7 (dual specificity phosphatase 7)
- EFNA1 (ephrin A1)
- ETS2 (ETS proto-oncogene 2, transcription factor)
- FOXO1 (forkhead box O1)
- GABPB1 (GA binding protein transcription factor subunit beta 1)
- GGNBP2 (gametogenetin binding protein 2)
- HERPUD1 (homocysteine inducible ER protein with ubiquitin like domain 1)
- HES1 (hes family bHLH transcription factor 1)
- HNMT (histamine N-methyltransferase)
- HSPA2 (heat shock protein family A (Hsp70) member 2)
- HSPA6 (heat shock protein family A (Hsp70) member 6)
- ID1 (inhibitor of DNA binding 1)
- ID2 (inhibitor of DNA binding 2)
- ID3 (inhibitor of DNA binding 3)
- IDI1 (isopentenyl-diphosphate delta isomerase 1)
- IER2 (immediate early response 2)
- IER3 (immediate early response 3)
- IER5 (immediate early response 5)
- IGHM (immunoglobulin heavy constant mu)
- IGKV1-5 (immunoglobulin kappa variable 1-5)
- IGKV4-1 (immunoglobulin kappa variable 4-1)
- IRS2 (insulin receptor substrate 2)
- ISG20L2 (interferon stimulated exonuclease gene 20 like 2)
- KIF5B (kinesin family member 5B)
- KRT14 (keratin 14)
- KRT17 (keratin 17)
- KRT6B (keratin 6B)
- LDLR (low density lipoprotein receptor)
- MAFB (MAF bZIP transcription factor B)
- MAFF (MAF bZIP transcription factor F)
- MARCKS (myristoylated alanine rich protein kinase C substrate)
- MAT2A (methionine adenosyltransferase 2A)
- MCL1 (MCL1 apoptosis regulator, BCL2 family member)
- MED1 (mediator complex subunit 1)
- MTSS1 (MTSS I-BAR domain containing 1)
- MYC (MYC proto-oncogene, bHLH transcription factor)
- NET1 (neuroepithelial cell transforming 1)
- NFIL3 (nuclear factor, interleukin 3 regulated)
- NFKBIA (NFKB inhibitor alpha)
- NGDN (neuroguidin)
- NRIP1 (nuclear receptor interacting protein 1)
- NUFIP1 (nuclear FMR1 interacting protein 1)
- NUP50 (nucleoporin 50)
- NUP62 (nucleoporin 62)
- NXT1 (nuclear transport factor 2 like export factor 1)
- PFKFB3 (6-phosphofructo-2-kinase/fructose-2,6-biphosphatase 3)
- PHLDA1 (pleckstrin homology like domain family A member 1)
- PLK1 (polo like kinase 1)
- RELB (RELB proto-oncogene, NF-kB subunit)
- RIN2 (Ras and Rab interactor 2)
- RPP38 (ribonuclease P/MRP subunit p38)
- RRS1 (regulator of ribosome synthesis 1)
- RUNX3 (RUNX family transcription factor 3)
- S100A9 (S100 calcium binding protein A9)
- SAP30 (Sin3A associated protein 30)
- SERPINB5 (serpin family B member 5)
- SLC19A2 (solute carrier family 19 member 2)
- SLC30A1 (solute carrier family 30 member 1)
- SLPI (secretory leukocyte peptidase inhibitor)
- SOX9 (SRY-box transcription factor 9)
- SQLE (squalene epoxidase)
- SYNE3 (spectrin repeat containing nuclear envelope family member 3)
- TBP (TATA-box binding protein)
- TBX3 (T-box transcription factor 3)
- TENT5A (terminal nucleotidyltransferase 5A)
- TFAP2A (transcription factor AP-2 alpha)
- TIPARP (TCDD inducible poly(ADP-ribose) polymerase)
- TOB1 (transducer of ERBB2, 1)
- TOB2 (transducer of ERBB2, 2)
- UMPS (uridine monophosphate synthetase)
- WEE1 (WEE1 G2 checkpoint kinase)
- XBP1 (X-box binding protein 1)
- YTHDF1 (YTH N6-methyladenosine RNA binding protein F1)
- ZFP36L2 (ZFP36 like 2 zinc finger CCCH-type)
- ZMIZ1 (zinc finger MIZ-type containing 1)
- ZNF217 (zinc finger protein 217)
